Organism: Homo sapiens
Source: Harmonizome dataset NIBR DRUG-seq U2OS MoA Box Gene Expression Profiles
Set type: drug perturbation
Association: gene-drug perturbation associations by differential expression of gene following drug perturbation
Measurement: gene expression by RNA-seq

Increased expression (29):
UBC, CSNK2B, RPS5, ELOB, RPS15, LAMTOR4, RPLP2, FAU, RPL18, LGALS1, RPS11, BLVRB, GSTP1, TIMM8B, SLC35D4, PSMB6, C19orf33, TM9SF2, SLC7A3, ROMO1, RPL18A, MRPL41, POLR2L, RPL28, COX6B1,
RPL37A, TUBB4B, RPS9, FAHD2A

Decreased expression (58):
GNPDA1, MTMR2, LPIN1, ZBED4, KMT2B, DDX56, TSPAN14, TULP3, TAOK1, TCTA, ZC3H15, HERPUD1, HNRNPDL, COL6A1, ENAH, UBE2E2, AFDN, DCUN1D2, PRIM2, SLC25A38, DPYSL2, PTDSS1, ATP6V1G1, ELAVL1, C1QBP,
TOP2B, GTF2F2, UBE2G1, UCKL1, TMEM242, ZNF185, RAVER1, OTULIN, LPGAT1, MMADHC, ACTN1, RRS1, POLR2A, CCNO, NIP7, RTF2, CCDC86, CD276, ATXN2, STX1A, STAB1, KCNH2, RCC1L, CNOT1, RFC5,
COL5A1, PPP1R18, AGFG1, TWSG1, CYTH3, ARL8B, MOGAT1, RNASE7

Set: BB-51-DP49_1uM
Dose=1uM, 2-[(4-but-3-enoxyphenyl)sulfonyl-[[4-(1,2,4-triazol-1-yl)phenyl]methyl]amino]-N-hydroxyacetamide, MMP-9 (Gelatinase B) Inhibitors;MMP-2 (Gelatinase A) Inhibitors targeting MMP2, MMP9 (Novartis, 9827047)
Link: https://pubchem.ncbi.nlm.nih.gov/compound/9827047
